# BRD-A24396574_celastrol_A549_24_h_10_um

Organism: Homo sapiens
Source: Harmonizome dataset LINCS L1000 CMAP Signatures of Differentially Expressed Genes for Small Molecules
Set type: small molecule perturbation
Association: gene-small molecule associations by differential expression of gene following small molecule perturbation
Measurement: gene expression by L1000 assay

Increased expression (118):
HDAC9, MT1H, EIF5A, TACSTD2, IGFBP7, BGN, GATA2, PLK2, LMO4, FXYD6, PTGS1, ST7, HLA-DRA, PEA15, ARMCX1, CXCL13, MT1F, CDKN2A, TRIM29, TPSAB1, PDLIM4, SYK, MT1M, MAFB, IGFBP5,
DKK3, CCL18, FOSB, COL10A1, KRT19, CCL8, FMOD, MGP, EPHA3, CD9, FEZ1, ASPN, PPIF, PRELP, ADH1C, SULF1, 1060P11.3, IGKV4-1, SST, MT2A, C1QA, TIMP3, CDV3, BTG2, AZGP1,
RGS5, PTCH1, HLA-DPB1, MT1HL1, MFAP5, SARS1, MMP12, SAMD4A, PTPRC, SMARCA4, OXCT1, PLAAT4, SFN, FOLR1, TSPAN4, IFITM1, UGDH, CRYAB, GMPR, GHR, IGHD, CCL2, CADM1, SLC35A3, ALDH1A3,
PDAP1, KCTD14, MT1G, CHRDL1, MT1X, ATP11B, IGHM, RBP1, C1R, SYNE3, NUPR1, MT1E, TPSB2, COMP, PID1, CCL4, ZNF423, GPM6B, GPNMB, RAC2, DMD, RHOD, H4C3, EGR1, LMO3,
CCDC85B, IRF4, ADIRF, HLA-DPA1, SERPINF1, EFEMP1, PAK6, IL1B, PDE4A, ATP5F1D, VAMP8, CSRP1, PIK3R3, CUX2, FAM107A, CCN1, TF, IKZF1

Decreased expression (53):
AKR1C1, AKR1C2, AKR1C3, ALOX5, ASCC3, B4GALT5, CA12, CASK, CCNB2, CSTA, CYP1B1, DCK, E2F2, EDEM1, EMP3, ERO1A, F2RL1, FGB, FGG, FLNB, FN1, GAPDH, GPX2, HACD3, HBB,
HEATR1, HOXA10, HOXC6, HSD17B11, HSPA2, IPO13, JADE2, LBR, MAGED1, MAP7, MTUS1, MYO10, NRIP1, NTS, OPN3, PBK, PCM1, PIEZO1, POLE2, PRKAR1A, PRKCA, RNASE4, SPINK1, SPP1, TFPI,
TLR4, TOX3, TSPAN6
